Organism: Homo sapiens
Source: Enrichr library Sciplex Drug Perturbation Signatures 2025
Set type: genes differentially expressed after treatment with a drug or compound
Resource: https://jaspar.elixir.no/

Up-regulated or higher (499):
PPP2R2A, TAX1BP1, BCL2, SLC39A10, RAB3D, BTG1, MACF1, SNX24, GNS, TJP1, DLG5, ATP1B1, ROCK1, ESYT2, NACA, FDPS, ELF3, RICTOR, SREBF2, ATP2B4, EPHA6, KLHDC10, IDI1, MED13L, NOS1AP,
CDH18, HRNR, CCNT1, ADAM10, LMBR1, MTMR3, EFCAB14, LAMA4, COX6C, TESK2, N4BP2L2, UBE2H, CTBP2, ITPRID2, PATJ, FASN, PRXL2A, NPTN, SLC7A5, S100A14, GSTM3, MAPK8, GABPB1, ZC3HAV1, QPRT,
PRKG1, GSK3B, LIMA1, ZNF292, SLC38A1, MICU2, SEMA3F, COP1, PRSS8, DCAF4, ENSA, CD55, ALCAM, DPYD, GLCCI1, UBAC2, TRPS1, DCAF7, FADS2, CAP1, CSNK1A1, HSH2D, MALRD1, STARD13, CD24,
B3GALNT1, SPDEF, YPEL3, IGF2R, UST, BCAS4, PAIP2, ZC3H13, LTBR, SPOPL, WASHC5, FHIP1A, DDI2, NBEA, TSC1, ISOC1, RNF43, KITLG, COL12A1, EPB41L1, BMERB1, TTC6, HERC1, HMGCS1, SIPA1L1,
XRN1, UBE4B, CERS2, OPHN1, USP54, AP1G1, CLIP1, GGA2, SLC25A1, SLC2A6, SLC3A2, SOS1, KDM5A, FAM117B, NEDD9, ZKSCAN1, NMD3, ISG20, PRLR, LMAN2, TBC1D9, PSD3, EDEM3, ROBO1, SCAMP3,
TAOK3, MVD, UBE2B, HOMER2, SUMF1, ASTN2, ZNF609, MEIS1, SPATA7, ACIN1, LRPAP1, COBL, MGAT4A, ESR1, ZXDC, ATRNL1, EPB41L5, GNGT1, GLYR1, CPEB3, CCDC148, STXBP5, CALCR, FBP1, SLC39A6,
AKAP9, NHSL3, PKIB, CLDN4, SMAD5, IDH3G, HELZ, PLCXD3, BAG6, EPS8, RAB30, PLD3, FOXA1, DNAH14, FAM107B, GRIK5, GPC6, PCNX4, TMEM87B, PTPRG, FXYD3, UQCC1, HMGCR, MTSS1, PTPN21,
FLNB, KIF13A, BAG1, ADAMTS17, GREB1, GAB2, ELOVL6, SQSTM1, EIF6, RBM5, SYT1, ADAMTS9, H2BC5, EVI5, TM7SF2, NUFIP2, NXNL2, ATP8B1, RBM47, RORA, EEIG2, COG5, AHNAK, ACSS2, DHCR7,
CEP95, MYL12A, MGST1, STC1, MDM4, PHF3, KDM4B, LARP4B, MYO16, PRKCH, LPIN1, ATP9A, MAML3, SERINC5, STOM, DTNA, SQLE, GOLPH3L, RASSF8, PLCB4, GOLGA2, SPTSSB, KAT6B, ABHD2, RAB5A,
MBTD1, OSBPL9, DENND4A, REEP5, PBX1, GOLGB1, BCAT2, KLF6, TMEM117, ACACB, NUCB2, SCLT1, CCDC170, SELENBP1, SLC24A3, ABCC5, NAV1, SYTL4, MUC1, CRADD, NPC1, NINL, SPG7, SAMD12, PGR,
CLIC4, ERBB4, WWP1, LNX2, ST6GALNAC2, CTNNB1, AK1, NBEAL1, LOC112694756, LDLR, ARSD, H2AC6, FOXO3, SRGAP1, RNF130, CPEB2, GATAD2B, SSBP2, NRCAM, CACNB2, MUSK, SBNO1, FOXN3, ADAMTS19, MMAB,
PRUNE2, SH3BP5, ZMYM5, OGA, DCDC2, ATP6V1E1, KIAA0319L, NRG3, SNTB2, AP4E1, IGF1R, TMEM205, SNX14, ACACA, TXNRD1, HIVEP3, BASP1, NLK, TFF3, GRN, STARD10, BRWD1, PTBP2, BCAS1, MYOF,
MAP4K3, UBE3C, ARID2, LARGE1, PLXNB2, HS6ST1, HP1BP3, USP43, CAND1, KDM5B, STAM2, FRK, IER3, TBX2, SLC43A2, ATRN, SGMS1, PREX1, HOOK2, ZFHX3, ATXN3, MLPH, BTBD9, DEPTOR, VPS13D,
PLEKHA5, REPS1, PANK3, PPP2R5A, RAPH1, WIPF1, VPS13A, BRAF, EIF4B, FOSL2, KRT19, SLC26A2, AOPEP, DCUN1D1, TRERF1, ZSWIM6, HS2ST1, SLC12A2, ATOSA, MIA3, SCD, CAPN9, TOB1, LNX1, ACLY,
INSIG1, P2RX4, TAPBP, LURAP1L, SCARB2, SGPP1, H2BC8, PCYOX1, FGF13, LGALS3, GPATCH2, DST, RDX, ATP5MF, UBE2E2, PAWR, PYGB, BNIP3L, EVL, ERLIN2, RGS6, CD47, TFF1, TMF1, SHANK2,
DSCAM, STC2, MSMO1, DCP1A, OTUD5, CTDSP2, FDFT1, OBSL1, VPS8, SFTPA2, CNOT10, LARP1, LMTK2, MPP7, SMAD2, SYF2, BBS9, PPM1K, ANKRD12, RGS22, GTF2IRD2B, SGCG, FNDC3A, ERG28, SLC7A2,
MLXIP, MBOAT1, ACTR1A, RRM2B, WIPI1, XBP1, NCAM2, RB1CC1, AVL9, ITPK1, LRRFIP1, TACSTD2, SUSD6, SLC19A2, ITGA2, LLGL2, GPR160, TP53BP1, SPPL2A, CELSR2, PRDX1, CBFA2T2, DMD, ERBB3, SVIL,
ABHD17C, LRBA, GFM2, CERCAM, CDC14A, TMSB10, GREB1L, CD63, TMEM135, RBL2, SAV1, MPPED2, PPCDC, PDSS2, ELAPOR1, CST3, SOS2, GOLM2, EIF2A, ATP6V0B, ARMC9, BABAM2, KLHL28, RNF13, CDR2,
LYPD6B, NPEPPS, RABEP1, ZHX2, VPS13C, JAK2, CLCN7, ZNF516, SOAT1, MTDH, CCDC125, PLP2, ATXN1, PDCD4, OTUD7B, SMIM14, NPC2, SUMO2, SIAH2, LARP4, GATA3, FAM241A, TM7SF3, ERC2, SLC38A2,
NPDC1, ICA1, ERBIN, PICALM, CREBRF, AMOTL1, LPGAT1, KATNIP, CLU, MACROH2A1, PLXDC2, VSIG10, CLDN3, NT5DC1, CUX1, CTSD, TNRC6A, TACC2, MTREX, SEC62, KLHL24, BCAS3, NCKAP5, BAZ2B

Down-regulated or lower (500):
ABI2, ACAP2, ACBD6, ACTG1, ACTN4, ADAR, ADGRV1, ADIPOR2, ADPGK, AFAP1, AGO2, AGR2, AHCTF1, AKAP11, AKAP13, ALMS1, AMBRA1, ANAPC5, ANKRD11, ANKRD17, ANKS1B, ANLN, ANP32B, ANXA4, AP2M1,
APBB2, APP, APRT, AREG, ARFGEF2, ARFGEF3, ARHGAP26, ARID1A, ARID1B, ARL3, ARPC2, ARSG, ARTN, ASAP1, ASCC3, ASH1L, ASPM, ATAD2, ATXN2, AURKA, B4GALT1, BAZ1A, BAZ1B, BBLN, BDP1,
BIRC6, BMP7, BRCA1, BRCA2, BRD2, BRI3BP, BRIP1, BSG, CA12, CACNG4, CADM1, CALM2, CALR, CAMK1D, CASK, CASP8AP2, CBL, CBX3, CCDC6, CCND1, CCSER1, CD151, CDC27, CDC42, CDK5RAP2,
CDT1, CDV3, CENPP, CEP128, CEP78, CERS6, CFAP44, CHD8, CKAP5, CLSTN2, CLTC, CMSS1, CNNM2, COA1, COG4, COL4A5, COX8A, CPA6, CSDE1, CSE1L, CTCF, CTNND2, CUEDC1, CXXC5, CYB561,
CYRIB, DAAM1, DDX24, DDX46, DDX50, DDX56, DDX6, DEK, DENND1A, DENR, DHDDS, DHTKD1, DHX9, DIAPH1, DIAPH3, DNA2, DNAJC1, DNAJC11, DNM1L, DNM2, DNMBP, DNMT1, DPP8, DSPP, E2F3,
ECE1, ECPAS, EEF1A2, EIF3B, EIF4G1, ELP2, EMP2, ENO1, EP400, EPHA4, EPS15, EPS15L1, ETF1, EXT1, EZH2, FAF1, FAM120A, FANCA, FANCC, FANCI, FLNA, FRYL, FZR1, GALNT6, GAPDH,
GATAD2A, GEMIN5, GFRA1, GINS1, GNA14, GNAS, GNB2, GPATCH8, GPRC5A, GRB2, GRHL2, GSE1, GTF2I, GTF2IRD1, H2AZ1, H2AZ2, H3-3B, HADHA, HCFC1, HDGF, HDGFL3, HEATR6, HECW2, HIPK1, HIPK2,
HMGB1, HMGN1, HNRNPAB, HNRNPR, HNRNPUL1, HS6ST3, HSP90AA1, HSP90AB1, HSP90B1, HSPA8, HSPA9, HSPB1, HSPD1, IDH2, IFI6, IGFBP5, ILF3, INPP4B, IPO9, IQGAP1, ISG20L2, ITGB1, ITGB4, IVD, JARID2,
JMJD1C, JUP, KANK2, KANSL1, KIF11, KLHL22, KMT2A, KNL1, KPNB1, KRT18, KRT8, KRT80, KTN1, KYNU, L2HGDH, LCOR, LDLRAD4, LPP, LRIF1, LRIG1, LRP1B, LY6E, MACC1, MACROD2, MAGI3,
MAP3K1, MAP3K20, MAP4, MAP7, MAST4, MASTL, MBD4, MCM4, MCM6, MCM7, MCU, MDM2, MECP2, MED12L, MED13, MGA, MGMT, MIDEAS, MIS18BP1, MKI67, MLLT3, MMS22L, MPP2, MRPL13, MRTFA,
MRTFB, MTCL2, MTHFD1, MTHFD1L, MUC16, MYBL2, MYH14, MYO10, MYO1E, NAP1L4, NCAPG2, NCOA2, NDUFAF6, NEBL, NECTIN2, NEDD4, NF1, NFIB, NHERF1, NHS, NHSL1, NOP58, NPAS3, NR2F2, NR6A1,
NRIP1, NRP1, NSD2, NUCKS1, NUP107, NUP153, NUP58, NUSAP1, ORAI2, OSBPL10, OSBPL1A, P4HB, PABPC1, PACS1, PAPSS2, PARD3, PARD6B, PARP1, PBX3, PCM1, PDS5A, PFN1, PHIP, PIGU, PIP5K1A,
PKM, PLK2, PLOD2, PMEPA1, POLA1, POLE, POLE2, POLK, POTEF, PPDPF, PPIA, PPM1D, PPM1G, PPP1CA, PPP1R12B, PPP1R13B, PPP2R5C, PPP2R5E, PRC1, PRKCA, PRKDC, PRR11, PRRC2B, PRRC2C, PSMC5,
PSMD12, PSMD6, PTK2, PTMA, PTPN3, PTPRE, PTTG1IP, QSER1, R3HCC1L, R3HDM1, R3HDM2, RAB31, RAB8A, RAD51B, RAD51C, RANBP17, RBL1, RBMS1, RCOR1, RERE, RFC3, RFWD3, RNASE3, RNF24, RPL12,
RPL13A, RPL15, RPL23A, RPL28, RPL3, RPL30, RPL31, RPL32, RPL35, RPL35A, RPL4, RPL7L1, RPL8, RPLP0, RPLP1, RPRD2, RPS15, RPS17, RPS19, RPS2, RPS29, RPS3, RPS5, RPS6, RPS6KB1,
RPS7, RPS8, RRM1, RRP1B, RSL1D1, SAPCD2, SBF2, SCCPDH, SCD5, SCFD2, SCUBE2, SDK1, SEMA3C, SENP5, SEPTIN9, SERPINA3, SF3B3, SFMBT2, SFXN5, SH3BGRL, SIDT1, SKA2, SLC1A5, SLC25A21, SLC4A7,
SLCO3A1, SMAD3, SMARCC1, SMC4, SMCHD1, SMG1, SMIM44, SMURF2, SMYD3, SNX5, SPATS2, SPIDR, SPSB1, SRRM1, STAT1, STAU2, STIL, SUCLG2, SUGP2, SULF2, SUPT16H, SYAP1, SYCP2, SYNE2, SYT12,
SYTL2, TAF15, TAF3, TANC1, TANC2, TATDN1, TBC1D5, TCEA1, TCF12, TCF7L2, TEAD1, TET2, TET3, TEX10, THBS1, THRB, THSD4, TIAM1, TIMELESS, TMEM131, TMEM164, TMEM245, TMOD3, TMPO, TNPO1,
TOM1L2, TOMM20, TOP1, TOP2A, TOPBP1, TP53, TPM3, TPM4, TPR, TPX2, TRAP1, TRAPPC9, TRIM33, TRIM37, TRNT1, TTF2, TUBA1B, TUBB, TUBB4B, TUBD1, TXN2, U2SURP, UBE2G1, UBE2G2, UBE2K,
UBR5, UGDH, USP32, VAPA, VMP1, VPS72, VTI1A, WDHD1, WDR33, WDR59, WWOX, XPO1, XRCC5, YLPM1, YWHAB, YWHAG, YWHAZ, ZFAND3, ZFP36L1, ZHX3, ZNF217, ZNF367, ZNF638, ZNRF1, ZRANB3

Gene list: MCF7 VANDETANIB 10UM 24H
